Organism: Homo sapiens
Source: Harmonizome dataset CMAP Signatures of Differentially Expressed Genes for Small Molecules
Set type: small molecule perturbation
Association: gene-small molecule associations by differential expression of gene following small molecule perturbation
Measurement: gene expression by microarray

Increased expression (100):
ACAN, ACSL4, ADCK2, AGPAT5, AGTPBP1, AKAP12, ARHGEF10, ARHGEF12, ATF6B, ATXN7L3B, BMERB1, CDC40, CHST2, CIZ1, CLDN15, COPS7B, CPE, CPOX, CUL4A, CYP2E1, DLK2, DYRK2, EFEMP1, EID1, EPB41L2,
EPS8L1, FAM149B1, GIT2, GOSR2, GRM4, H2AC8, HEY1, HOXA10, HRH3, HTATIP2, ICAM1, INPP5K, ITM2B, KLHL24, KNOP1, KRIT1, KRT86, LARP1, LGALS8, LITAF, MACROH2A2, MECP2, MET, MINDY3, MPDZ,
MTF2, MTHFD2L, N4BP2L2, NDUFA5, NPAS2, NUP205, PARM1, PCYT2, PITPNA, PLCD1, PLCE1, PNPLA4, PODXL, PPP1CB, PSMD11, PTGDS, PTPN11, RAI14, RANBP3, RAP1B, RIOK3, RMND1, RNF167, RPS6KB1, RWDD3,
SCYL2, SDHAF3, SHC1, SIRT6, SLC25A44, SLC38A7, SNX24, SNX4, SPAG9, STAM2, SURF2, TAX1BP1, TNFAIP8, TOPORS, TPT1, U2SURP, UBB, URI1, USP24, WWTR1, YIPF6, ZNF337, ZNF354A, ZNF652, ZSCAN26

Decreased expression (100):
AATF, ABRAXAS2, ACTR8, ACVR2B, ADAMTS9, ALDOC, APOO, ARAF, ARFGAP1, ARHGEF6, ARMC7, ATP8B1, BAK1, BAP1, CCNP, CD53, CENPM, CEP97, CIDEC, DDA1, DDX54, DEPDC1, DNAJB2, DNAJC22, DNAJC3,
DNAJC7, DNM1, DOCK1, EEIG1, ENTPD3, ESM1, FAAP100, FGF4, FGFBP1, FKBP1B, FMO4, FPGS, FZD4, GALNT6, GDPD3, GNA12, GOLGA8B, GPX2, IFT56, IL24, KCTD20, KIF20B, KLC2, KLHL26, KPTN,
KRT75, LUC7L, LYPD1, MED22, MID1IP1, MOXD1, MVP, NABP2, NCBP3, NMNAT2, NOCT, NRGN, NSMF, OCEL1, OR7E156P, PALM, PEX26, PGPEP1, PITPNM1, PLD2, PPP2R1A, PRKAB2, PTPRM, PYCARD, RBMS3,
RETREG3, RFNG, RGS19, RNF130, SAP30L, SERTAD3, SETD1B, SHPK, SIPA1, SLC5A5, SPX, STEAP3, STK25, TFAP4, TMEM260, TSPAN32, TTC31, UBE2O, UBXN2B, UCKL1, YJU2B, ZDHHC18, ZDHHC24, ZMYM3, ZNF552

Gene set: azathioprine-1945
